Wide Matched Ngs Technology GSE133626 1
Homo sapiens, Enrichr library RNAseq Automatic GEO Signatures Human

Study: GSE133626
Set type: genes differentially expressed between conditions of a GEO RNA-seq study

Up-regulated or higher (250):
TMC3 MTUS2 ZFP69B BUB1 PPP1R14B RIMKLA MYO6 CDC25C ZNF146 GGCT QSOX2 SOX4 PREP CDC42SE1 B4GALNT4 RCC1 AC074141.3 CCT3 PAICS PKN1 NSF GOLM1 EFL1 WWP2 NCAPG
CDCA8 PNKP TPO POLR1B CHRM3 RAB11A CMTM4 GPR160 TOP2A TMEM144 FRK ACER3 HMMR CENPF RPL7P16 MYEF2 CAMKK2 EPB41 STRN RCC2 PPAT ECPAS ERG HPN TLCD1
CDC20 GFOD2 EZH2 RPL6 STX19 NAALADL2 CGREF1 HDAC1 OCLN METAP1D SIM2 FNIP2 PODXL2 ASPM RBM15B TRGC1 TP53INP1 PRR36 KIF20A ENTR1 GNL3 RPL18A SCN2A TDRD1 DKC1
GLYATL1P1 RNF2P1 BUB1B GDPD1 CCNA2 LARGE2 TMTC4 MKI67 DNAH14 TMEM123 MARCKSL1 PCSK6 PLA2G7 PDCD6 TSPAN13 ALOX15 ONECUT2 MAPK6 C3orf80 IMPDH2 PRAC1 DIP2B SLIT1 TJP1 NETO2
ZSCAN16 TRIM27 GUCY1A1 PRR7 RUVBL1 STIL TMEM45B FRMPD3 DMXL2 SYNJ2 NUP210 RRM2 GASK1B MYRIP ANKEF1 RALGAPA2 MACROH2A1 KIF4A EBF2 KPNB1 NLE1 CTNND2 ZMYND8 NSMAF CBX3
SSBP1 FAM53A OLA1 CDC45 RPLP0 IQGAP3 ENC1 EEF2 LRRC8D PDLIM5 CTB-167G5.7 LUZP2 EPHA10 GCNT1 CYFIP2 INSM1 CYTH3 PWWP2B CACNA1D TRUB2 STEAP4 ELL3 EDRF1 HTR4 DAPK1
NME2 GJB1 FZD8 ADSL THBS4 RHPN1 PPIB SPG21 HJURP RAP1GAP2 DLX1 PARD6A HEATR3 REXO2 PUS7 ECT2 RP11-64K7.1 PEX10 APBA2 EPRS1 SLC25A13 GLYATL1 PCDHGB1 FNDC10 RAB17
VARS1 TRIP13 NFXL1 TRAF4 NFE2L3 WDR12 TMEM196 PDS5A RAP1GAP ZNF737 TRAF7 WSB2 ANKRD66 OGT BIRC5 NKAIN1 SH3RF1 RGL2 PDE3B RPL39 UCK2 AVEN CABP4 CLDN8 TXN
FBP2 CDCA5 CBLC ZNF664 CCDC138 TBX1 DCAF13 SLC25A6 UGDH H2AC25 ARHGAP32 EXO1 SLC25A10 CACFD1 MAP7 B3GAT1 CNIH3 TPX2 TDRD6 CCT2 XYLB IMPG1 STRBP ARF6 ZNF577
RPS2 TXLNGY ARHGEF38 NUSAP1 WDR3 TEC GLYATL1P4 CYTH2 EPCAM BICD1 HSPD1 SPAG5 PYCR1 PPP1R9A NONO SOWAHB ELAVL2 POLR2H F5 LPCAT1 RPS7 CPNE4 ENTREP2 NBPF20 SLC25A33

Down-regulated or lower (250):
NTN1, SPOCK3, PDZRN4, PARM1, CAV2, HOXD10, RCAN3, PGAP4, INSYN1, NPR2, ZNF204P, AKAP7, TMT1A, FAT2, VSTM4, L3MBTL4, GSTP1, CCDC85A, JAZF1, TAMALIN, NHS, SLC16A14, UST, TGFB3, KCNN3,
RAB9B, CRYAB, CD40, NLGN1, CAVIN1, NIPAL3, SYT9, ZNF711, LRCH2, COL13A1, LARGE1, AUTS2, EFS, SEMA6D, OGN, ALDH2, COL4A6, PNMA1, TCEAL2, TMLHE, ACSF2, ZNF483, GSTM3, GPRC5B, CEP68,
LGALS3, KRT14, EFEMP1, SMOC1, DUOX1, RBFOX1, GSTM5, HSPA4L, CYB5R2, FNDC4, ACSS3, MME, CCDC68, CYP27A1, PGAP1, JPH4, LDB3, KCTD9, COL7A1, KANK1, ADGRL2, FRMD6, MYOF, FAXDC2, SMG6,
AOX1, CERS3, IGSF1, MROH7, C12orf75, SPRY3, SRPX, GSTM4, ITM2C, SMIM10L2B, LDAH, CALM1, ZNF853, NACAD, CAPZB, PLIN4, INKA2, RP11-611L7.2, NRG2, GNAL, PYGM, HOXD13, SGCB, SNCG, FBXO17,
LINC02693, CCDC178, TMEM220, MYO15B, RTL5, TMEM100, IL17RE, SPART, RGN, ITIH5, SLC16A5, MTMR8, EEF2K, DUOXA1, DYSF, DPT, EPN2, FAM107A, PPP4R1L, DMKN, PGM5, ADCYAP1R1, NDRG2, GGT7, CTF1,
COL23A1, RNASE4, IP6K3, P3H2, TMEM198B, SRD5A2, MR1, TSPAN18, ANTXR2, CRISPLD2, GPR161, MEIS2, BDH2, STOX2, ID4, ASXL3, MPP2, SHC3, LRRC37A7P, EFNB1, PLEKHG5, GPX3, TMEM237, SLC2A4, LMO4,
PCDH7, SEMA3D, NT5C, MYOCD, SLC22A17, MAST4, PRDM8, SH3PXD2B, ADGRB3, ALDH1A2, MAGI2, CRIP3, ARHGAP20, GPM6B, PTN, HACD1, ALDH3A2, ARL4D, S100A16, SLC16A2, PGRMC1, PPARGC1A, CA14, HOXD11, ZNF75D,
TMEM35A, C3orf70, SNAI2, LURAP1, CPA6, ATP1A2, ZNF663P, CAV1, SCRN1, ARMCX1, APBB1, VSNL1, ZNF676, CSRP1, FGFR2, SLC16A9, USP11, PAK3, SYTL4, MCC, CDKN1C, MAML2, PARD6G, ACACB, NRG1,
GPRASP1, NPPC, KCNA2, PEG10, LIX1, PAK5, KCNQ5, NEURL1B, EYA4, ANKRD35, ROR2, MPZ, KANK4, C8orf88, KCTD14, TTC23, ATL2, NECAB1, FAM124A, MAF, MISP, MPPED2, MYH11, SYNGR1, FHDC1,
ALAD, PLAG1, FBXO30, RPE65, ANGPT1, TSC22D3, ETNK2, VWA5A, CPNE6, NBL1, LRP4, GNAZ, HOXA13, MYLK, NOSTRIN, NYNRIN, IGF1, AMT, CEP15, ZNF532, SACK1B, PPFIBP2, PCYT1B, LSAMP, HOXB3
